Silenced gene: UBE2H
Species: Homo sapiens
Database: CM4AI KOLF21J CRISPRi Gene Perturbation Atlas, Harmonizome

Up-regulated genes (240):
TMEM212, ANKFN1, S100G, EVPLL, GPC2, MAT2B, ACOT12, ELOA2, IL6, CFAP20, SRP72, SERPINB2, CD177, NIPAL1, UBE2Q2, GRIFIN, MGAT5B, HMGN4, SMIM35, FSCN1, SRRD, ABCA10, LPAR5, ABCC3, PLPP4,
ZBED6, SHISA3, ADAMTS4, BAIAP3, PNMA5, TXN, SLC37A2, SPCS2, SLC9A2, ITIH2, RPS6KA2, CD3E, RPL29, RPS4X, CDHR4, GLYATL1B, MYOM2, MARVELD3, IFITM2, SEM1, SSR3, MYH6, SPI1, CCS, SLC15A5,
CCNB3, ARMCX6, POLR2J, UQCC2, TRIM15, RPL23, GLT6D1, MB, GH1, BCL7B, TEX19, CRHR2, MYOF, C7orf57, PDIA2, RNF224, SLC38A5, HDAC1, UTS2, A1CF, TMEM229A, MTMR11, C11orf87, TEX26, TMSB4X,
NPM1, GPR146, GAPDH, NKX6-3, KLHL36, TECTB, PRDM13, DEFA5, RPL7, LIX1, TMPPE, IZUMO4, DNASE2, LCN1, AKR7L, RIIAD1, TCEA3, TPSD1, NMBR, TMEM82, FAM3D, KCNRG, SLC6A1, ACER1, NKX2-5,
ANKAR, RNF39, NDUFS6, GUCY2F, CLEC12A, SCEL, CSTA, PODN, PPP1R14A, STING1, EXOC1, USP26, MYOM3, XKR8, CLCA1, TIMD4, SLC4A1, ATP4B, ANKRD65, SPATA31C1, CPHXL2, APRT, RAB7B, VSX1, FOXD1,
HAPLN3, CCDC191, AKR1C2, INHBB, CCDC137, EIF2AK3, ATP6V0D2, COX7B, OR2L2, EIF4E1B, RPL13A, NLRC5, ARHGAP36, PLEK2, PRG4, EGFL8, RPS2, KIAA1755, HTD2, MZT2B, NCAM1, OPTC, GATA1, FGF9, RPS5,
G6PC1, LAX1, ATP2B3, H4C12, MESP1, METTL25, CKAP4, VCX3A, APOBEC4, UBALD1, GPR83, TDRD1, ANGPTL8, TSEN15, IL1R1, GSTM5, SCNN1G, PECAM1, DNASE1L2, NIPAL4, NKX6-2, HRH4, ZNF329, CNTRL, SLC39A12,
LOC107986837, SPAM1, DCT, SCN7A, BTC, PTPN7, H3-3B, RGS4, ATL1, FMO2, HLF, GAB3, EFCC1, OR2T8, ROBO4, HELZ2, ZFP92, CHMP6, STAB1, OR56B1, TEX12, AVP, BARX2, GSDMD, RRP36,
SERTAD1, GATA5, SLC9C2, PRKG2, RTP1, P2RY6, HAPLN2, CYP4X1, IL5, OR2AG2, ELAVL4, CTR9, RSRC2, TAS2R31, CIBAR2, TSHZ1, CD19, GPR85, OR52B4, MYADML2, CPLX3, AZGP1, CACNA1C, ASB10, LYL1,
ALDH1A3, CXorf65, GYPB, RPS24, UGT2B4, H3-7, SIDT1, GIPC3, ACOT4, GCNT7, CLEC19A, TBXA2R, CCK, PCDHGB4, POGLUT2
